Organism: Mus musculus
Source: Enrichr library Gene Perturbations from GEO
Set type: genes differentially expressed after knockdown, knockout, mutation or overexpression of the named gene
Resource: http://www.ncbi.nlm.nih.gov/geo/

Up-regulated or higher (348):
1200015M12Rik, 1200016E24RIK, 3000002C10Rik, 3930401B19Rik, 4633401B06Rik, 6720475J19Rik, Aamp, Abca8a, Ackr3, Acot13, Acta2, Actb, Actc1, Agl, Agtr1a, Ahsa2, Akap12, Aldh6a1, Angpt1, Ankrd1, Antxr2, Anxa5, Apba3, Apex1, Apobec2,
Apoe, Appl2, Arhgdia, Arln, Asb11, Atp5f1b, Atp5f1e, Atp5mf, Atp6v0e, B2m, BC005537, BC094435, Bgn, Btg1, C1qtnf9, C3, C78339, Cacna1c, Cacybp, Cap2, Casq2, Cav1, Cav2, Cavin2, Ccdc80,
Ccng1, Ccni, Cd74, Cdh2, Cfd, Cfh, Chmp1a, Ckb, Ckmt2, Clic4, Clk1, Clptm1, Clu, Col15a1, Col3a1, Col4a1, Col6a1, Col6a2, Cox5a, Cox7a2l, Cpe, Creg1, Crip1, Csde1, Cst3,
Ctsb, Ctsd, Cygb, Cyp26b1, Dag1, Dbi, Dcn, Ddx3x, Decr1, Dennd5a, Dpt, Dstn, E430024C06RIK, Ech1, Eea1, Eef1a1, Eef1b2, Efnb3, Eif2b1, Eif4a2, Emilin2, Ero1a, F2r, Fabp5, Fam120aos,
Fam174b, Fau, Fen1, Fhod3, Fig4, Fkbp8, Fmo1, Fnta, Fsd2, Gabarapl1, Gbp2, Gdi2, Gid8, Gm10221, Gm10335, Gm10336, Gm12191, Gm12481, Gm14288, Gm16409, GM19558, Gm3150, GM3601, Gm5526, Gm5805,
Gng11, Gpc1, Gpi1, Gps1, Gpx3, Grn, Gsn, Gstm5, Gstp1, Gvin1, H19, H1f2, H2-Aa, H2-D1, H2-Eb1, H2-L, H2-Q6, H2-Q7, H2-T23, H3f5, Hcfc1r1, Hint1, Hipk3, Hk1, Hnrnpul1,
Hrc, Hsp90aa1, Hsp90ab1, Hspa8, Hspb1, Hspd1, Hspe1, Hsph1, Ifi27l2a, Ifitm2, Ifitm3, Igfbp4, Igfbp5, Igfbp6, Iigp1, Ilk, Irx3, Itm2c, Kdg4, Klf10, Klf11, Lamp1, Laptm4b, Lgals1, Lmo7,
LOC100044627, LOC100503721, LOC630855, Lrrn4, Lsp1, Lum, Ly6a, Ly6c1, Ly6e, Lyz1, Lyz2, Malat1, Maob, Map1lc3a, Map1lc3b, Mdh2, Mgp, Mgst1, Morf4l1-ps1, Mov10l1, Mrfap1, Mrpl13, Mrpl16, Psap, Mxra8,
Myl1, Myl4, Myl7, Mylk3, Myom1, Naa38, Ndrg4, Ndufa6, Ndufa7, Ndufb7, Ndufc1, Ndufs6, Ndufv2, Neat1, Nek9, Npm1, Nrtn, Nudt8, Oaz1, Ogn, Pabpc4, Paics, Pam, Parm1, Pdcd5,
Phlda1, Pkig, Plin4, Pnrc1, Popdc2, Ppa1, Ppbp, Ppia, Ppm1k, Ppp1r14c, Prdx1, Prkag1, Ptgr3, Ptma, Ptms, Ptprcap, Pygb, Qrich1, Rbfa, Retreg1, Rftn1, Rgcc, Rheb, Rnase4, Rnaset2b,
Rpl13, Rpl13a, Rpl17, Rpl18a, Rpl19, Rpl23, Rpl23a, Rpl26, Rpl27, Rpl27a, Rpl28, Rpl3, Rpl31-ps17, Rpl32, Rpl34, Rpl36, Rpl36a, Rpl38, Rpl39, Rpl41, Rpl7, Rpl7a, Rplp0, Rplp2, Rpp21,
Rps10, Rps11, Rps14, Rps16-ps2, Rps20, Rps21, Rps24, Rps26, Rps29, Rps3a1, Rps5, Rps6-ps2, Rps7, Cd36, Sec24d, Selenop, Selenow, Serinc3, Serping1, Serpinh1, Sh3bgrl, Slc25a22, Slc41a3, Sln, Smpdl3a,
Smpx, Snx17, Xdh, Sord, Sox18, Sparc, Sparcl1, Srgn, Srrm2, Ssr3, Stard10, Stip1, Strip2, Sumo2, Taldo1, Tax1bp3, Tceal9, Tek, Tgm2, Timp2, Tle5, Tmem176b, Tmem50a, Tmem50b, Tmem98, Tmsb4x,
Tns2, Tpi1, Tpm4, Tsen34, Tuba1b, Txlnb, Txnip, Ubald2, Ubb-ps, Ubc, Ucp3, Unc45b, Upk3b, Uqcr10, Uqcr11, Uqcrc2, Uqcrh, Vdac3, Vim, Vwf, Wdr83os, Zfp36l1

Down-regulated or lower (252):
Trak1, Tpm1, Hopx, Ier3, Calm2, Mrps16, Acot2, Slmap, Emc3, Gpcpd1, Polr2m, Prdx5, Susd6, LOC100505088, Pdhx, Cd81, Synpo2l, Myl3, Myl12a, Sfr1, Ndufv3, Usp2, Coxfa4, Cs, Mylk4,
Cdc34, Dbp, Rab2a, Psma4, Rtn2, Mrpl18, Klf2, A930018M24Rik, Trp53inp2, Srl, Slc25a4, Perm1, Add1, Amd1, Timm21, Hadhb, Pgam2, Acta1, Ldhb, Alas1, GM19974, Fndc5, Slc4a3, Psmc5, Timm10,
Rpl3l, Tmod1, Cox5b, Cebpb, Pygm, Ifrd1, Mb, Hspb6, Atp5me, Trim54, Gm16374, Mgll, Crip2, Rpl4, Srp54a, Tnfrsf12a, Tpt1, Ppdpf, Tma7, Hadha, Wdr74, Timm23, Plin5, Saraf, Tesc,
Raf1, Tuba8, Nkx2-5, Ckm, Msrb1, Got1, Cdc37, Lpin1, Mcrip2, Arrdc3, Nppa, Dsp, Fabp3, Fxyd1, Polr2b, Slc25a3, Alpk3, Mid1ip1, Idh2, Sar1b, Atp5mc1, Rps15, Atp5mj, Sorbs1, Tacc2,
Ndufb3, Tecr, Cox6a2, Adprhl1, Etfa, Rab7, Nnt, Cox6b1, Ginm1, Eno3, Impdh2, Vegfb, Tmbim1, Cox4i1, Oxct1, Higd2a, Flot1, Chchd1, Tecrl, Hk2, Rrad, Arf1, Tmem126a, Myoz2, Tmem70,
Plin3, Sdhd, Fblim1, Atp1a2, Rbm20, Limch1, Atp5f1a, Bod1, Gm8225, Bdh1, Reep5, Tfb2m, Ankrd23, Psmd8, Lypd8l, Alas2, Mmadhc, Dynlrb1, Rpl10a, Pptc7, Dlat, Got2, Tomm40, Psmb7, Lpl,
Noct, Map7d1, Ogdh, Lmod2, Gm6402, Csnk2b, Ndufb8, Ldb3, Myot, Ank, Hccs, Pfkm, Mpc1, Sgk1, Acaa2, Coq10b, Ugp2, Acadvl, Tgoln2, Josd2, Cyc1, Hsdl2, Gpam, Vegfa, Hspb7,
Aqp1, Atp5mc3, Sdhc, Bag3, Ndufb10, Sdhb, Jph2, Myh6, Ndufs7, Art1, Eef1a2, Chchd10, Atp1b1, Mmachc, Rcan2, Def8, Pdha1, Prune2, Dgat2, Obscn, Acad11, Ulk1, Hba-a2, LOC100503055, Tcap,
Atp2a2, Rbm38, Fhl2, Mrpl14, Nr4a1, Zbtb16, Csrp3, Hnrnpu, Rpl22l1, Nrap, Hbb-b1, Hadh, Acat1, Slc25a34, Vdac1, Ehd4, Aco2, Capns1, Eci1, Gm9790, Yae1d1, Nexn, Pdk4, Rps19, Ppp1r3c,
Vdac2, Ctnna1, Myl2, Hspa5, Uqcrc1, Mtfp1, Tnni3, Pmpcb, LOC100504120, Lbh, Ivd, Pgam1, Cmya5, 2310061I04Rik, Rhob, Des, Cox7a2, Pde4dip, Canx, Ano10, Etfb, 1110002E22Rik, Cavin4, Dnajb4, Tnnc1,
Dnaja2, Gapdh

Gene list: Ilk activemutant mouse GSE25729 sample 1905
Study: GSE25729
